Organism: Mus musculus
Source: Enrichr library HDSigDB Mouse 2021
Set type: gene signatures collected for Huntington's disease research
Resource: https://www.hdinhd.org/

Genes (157):
Acta1, Adamts17, Adcy1, Adra1d, Ahcyl2, Alox12b, Ano3, Anxa11, Arc, Arhgap39, Arpc2, Atp2b1, Baiap2, Bambi, Bok, Brinp1, C1ql2, C1ql3, Cabp7, Cacna1h, Camk2a, Camkk1, Camta2, Cap2, Cdc40,
Cdh24, Cgn, Chgb, Clcnkb, Cnih2, Cnksr2, Cpne9, Cracdl, Ctxn1, Ddn, Dgat2, Dgkz, Dlgap1, Drd5, Dsp, Dusp7, Ecel1, Enc1, Epn3, Epop, Evc2, Extl1, Fam117a, Fam131a, Fam163b,
Fosl2, Gabra5, Gabrd, Gal3st3, Galnt17, Git1, Gjd3, Gpd1, Gpr139, Grin2a, Grm2, Gxylt2, Hmcn1, Homer3, Hspa1a, Hspa1b, Htr1b, Htr4, Htra4, Iqgap2, Itpka, Jph1, Jun, Kalrn, Kcng2,
Kcnh3, Kcnj9, Kcnk4, Kcnq3, Kctd4, Kdm7a, Krt33a, Lct, Lefty1, Limd2, Lin7b, Lingo3, Lratd1, Lrrc10b, Lurap1l, Ly6k, Lynx1, Lyst, Lzts3, Mast3, Mdga1, Nat14, Nell2, Neurl1b, Nkd2,
Npas4, Npnt, Nptx1, Nrep, Nsmf, Olfm1, Olfml2b, Orai2, Pdzd2, Penk, Pgbd5, Pitpnm2, Plk2, Plk5, Ppp1r1a, Ppp3ca, Prkcb, Prkcd, Psrc1, Ptgs2, Rab15, Rasd1, Rasd2, Rasgrp1, Rasl10a,
Rasl11a, Rfx3, Rin1, Ror1, Rskr, Ryr1, Sdc1, Sema7a, Septin5, Siglec15, Sipa1l2, Slc30a3, Smad3, Smoc2, Sowaha, Sstr4, Stxbp6, Sv2c, Syngap1, Syt7, Tafa1, Tanc1, Thbs3, Tnfrsf25, Trpc6,
Utf1, Vwa3b, Wfs1, Wipf3, Wnt11, Ywhah, Zmynd8

Set: Genes Down-Regulated In Expression In Hippocampus Of 20 Wk N171-82Q HD Mice GSE44306
Study: GSE44306
